CRCGN008_HEPG2_24H:E02
Homo sapiens, Harmonizome dataset Carcinogenome Chemical Perturbation Carcinogenicity Signatures

[(phosphonomethyl)amino]acetic acid compound with 2-propanamine (1:1) 10.23 um perturbation at 24 h in HEPG2 (Carcinogenome)

Set type: small molecule perturbation
Association: gene-small molecule perturbation associations by differential expression of gene following small molecule perturbation
Measurement: gene expression by L1000 assay

Increased expression (23):
- RPL39L (ribosomal protein L39 like)
- MOK (MOK protein kinase)
- HLA-DMA (major histocompatibility complex, class II, DM alpha)
- UBQLN2 (ubiquilin 2)
- CARMIL1 (capping protein regulator and myosin 1 linker 1)
- ARL4C (ARF like GTPase 4C)
- VGLL4 (vestigial like family member 4)
- NOSIP (nitric oxide synthase interacting protein)
- MAMLD1 (mastermind like domain containing 1)
- HDGFL3 (HDGF like 3)
- RAB21 (RAB21, member RAS oncogene family)
- CDCA4 (cell division cycle associated 4)
- GADD45A (growth arrest and DNA damage inducible alpha)
- TIAM1 (TIAM Rac1 associated GEF 1)
- MAP7 (microtubule associated protein 7)
- SSBP2 (single stranded DNA binding protein 2)
- SKIC2 (SKI2 subunit of superkiller complex)
- USP6NL (USP6 N-terminal like)
- ADAT1 (adenosine deaminase tRNA specific 1)
- UFL1 (UFM1 specific ligase 1)
- IKZF1 (IKAROS family zinc finger 1)
- SIPA1L1 (signal induced proliferation associated 1 like 1)
- TIPARP (TCDD inducible poly(ADP-ribose) polymerase)

Decreased expression (28):
- SLC35F2 (solute carrier family 35 member F2)
- ALAS1 (5'-aminolevulinate synthase 1)
- HSD17B11 (hydroxysteroid 17-beta dehydrogenase 11)
- FABP5 (fatty acid binding protein 5)
- CASP7 (caspase 7)
- TIMM9 (translocase of inner mitochondrial membrane 9)
- ZDHHC6 (zDHHC palmitoyltransferase 6)
- ZNF586 (zinc finger protein 586)
- PCNA (proliferating cell nuclear antigen)
- CD320 (CD320 molecule)
- FGFR4 (fibroblast growth factor receptor 4)
- NRIP1 (nuclear receptor interacting protein 1)
- PKIG (cAMP-dependent protein kinase inhibitor gamma)
- NR2F6 (nuclear receptor subfamily 2 group F member 6)
- ZMIZ1 (zinc finger MIZ-type containing 1)
- DERA (deoxyribose-phosphate aldolase)
- CRK (CRK proto-oncogene, adaptor protein)
- JAM3 (junctional adhesion molecule 3)
- AGRP (agouti related neuropeptide)
- ACSL5 (acyl-CoA synthetase long chain family member 5)
- ST6GALNAC2 (ST6 N-acetylgalactosaminide alpha-2,6-sialyltransferase 2)
- SLC16A5 (solute carrier family 16 member 5)
- BMP4 (bone morphogenetic protein 4)
- PPP2R2A (protein phosphatase 2 regulatory subunit Balpha)
- PAGE4 (PAGE family member 4)
- GDF15 (growth differentiation factor 15)
- SPAG4 (sperm associated antigen 4)
- FFAR3 (free fatty acid receptor 3)
